Gene list: Esculin
Species: Homo sapiens
Database: Enrichr library LINCS L1000 Chem Pert Consensus Sigs
Set type: genes differentially expressed after treatment with a drug or compound
Resource: https://maayanlab.cloud/sigcom-lincs/#/Download

Up-regulated or higher (244):
SMS, NQO1, PAK1IP1, HNRNPD, SDC4, SLC16A4, CXCL5, KYNU, PTX3, AKAP7, MRPS16, NEBL, BMP6, ERAP2, CDC25B, HNRNPU, TEX10, CD59, CXCL2, NTRK2, ACOT9, VDAC2, LMO4, TM4SF1, CD38,
AKAP12, NPR3, TRIM22, HEXB, ZBTB38, MT2A, TNFAIP2, RPS26, HPGD, BASP1, CST3, FJX1, CD52, WNT5A, CTSE, TRIM14, PTPRK, S100P, CCDC86, MT1E, P4HA1, GPM6B, PHACTR2, MT1F, WIF1,
CRYM, CHRDL1, MNAT1, PBLD, CYCS, SUSD5, CRIM1, GBP1, SPIB, DNAJC9, PBX1, E2F2, SLC7A1, KRT5, IFRD2, ID1, ANXA10, ITGA8, BMP2, PDGFC, PPP1R3C, TMEM158, NTS, SLC27A2, GPRC5A,
ROPN1B, NOC3L, PRSS21, FAM107A, TF, SLC16A1, NMRK1, SPOCK1, KLF4, NPTX1, SMARCA1, SRSF7, PSCA, PAWR, CBR3, TFPI, FGF2, GATA6, RAP2A, IDO1, PDIA3, QPCT, TOX3, LDB2, SLC44A4,
PCBP2, LEFTY1, GTPBP8, NEFH, CXCL13, CCNB1, GNAI1, SOX9, SRC, PLBD1, BIRC3, MT1G, TKTL1, APOE, CAST, VIPR1, SPRY2, PRMT1, TRIM29, ALDH6A1, PPIF, MANSC1, SERPINB5, HPD, MSMB,
JAG1, ADIRF, PDE8B, NRN1, PSIP1, IL17RB, KCNN4, BAMBI, PSMB8, GSAP, CAVIN2, CEACAM6, AOC1, SLC6A14, IL33, MS4A1, CORO2B, VCAM1, SLC1A1, MGST3, SERF2, DNAJA3, FXYD3, TPM2, GABRP,
MICAL2, CARMIL1, FAR2, AK4, TBX3, INTS6, MT1HL1, TSPO, CXCL12, NR2F1, MT1H, ADAMDEC1, SET, FOXF2, SH3GL2, SPAG16, VNN1, SPOCK2, TGFBR2, DIPK1A, CCK, SRPX, ASAP2, LOX, ALDH1A3,
PTGS2, MYLIP, GALNT7, ELF5, CCNF, RBP4, CXADR, IKZF1, SFRP1, IKBKE, DNA2, F8, RGS1, PAH, CRISP3, PFKP, HMGCS2, NFIB, QDPR, ALDH1A1, ALG8, HMGA1, DPH2, STOM, CNR1,
PRDX4, CPS1, CEACAM5, FBP1, CLU, CX3CL1, VPS35, GOT2, TMC5, KANK1, PPM1H, PAK1, RASIP1, TM4SF4, MSRA, OPTN, DKK1, VCL, BLNK, FAM162A, RAD23B, RARRES1, SAT1, GLDC, ANXA1,
PI3, ROBO1, MUC5AC, SERPINA3, CYP2C18, DDX50, TJP2, AKR7A3, GNG11, SELE, NR1D2, PPA1, LGALS3, CTSC, LAPTM4B, POLR2I, NELL2, KLF9, MARCKS

Down-regulated or lower (243):
KLF13, CD93, MSMO1, SLC7A5, GNA15, FASN, NID2, CLEC11A, PTS, COL15A1, NOTCH3, HMGCS1, KDM7A, TENT4A, SPP1, NUSAP1, EEF1A2, PDE8A, SPON2, ST3GAL6, TMEM45A, PBXIP1, CSF1R, RPS4Y1, RCBTB2,
MRPS2, TMEM87A, VDR, RCBTB1, KDM6A, MYO1D, SC5D, SFN, SERINC5, POLG2, ANKRD11, FCGR2A, ELOVL2, TMEM267, MANBA, TPBG, ZFHX4, TM7SF2, FOSL2, GAS2, COL14A1, ALOX5AP, HNRNPL, EFR3A, P2RX4,
MAGEB2, ACAT1, DHRS2, KLK8, HTR3A, CASP2, WASHC4, RNF19B, ZNF467, CHRNA3, CLEC5A, THSD7A, MFAP5, GAS6, MALL, GAB2, RREB1, FNDC3A, COL6A2, COL4A5, ZDHHC17, CILP, SLC25A6, RAPGEF2, HSPA6,
FCER1G, ISG15, DEPTOR, IFNGR1, LAMP5, TYROBP, MPP1, FADS1, PTPRE, TKT, STXBP2, IPO13, ICAM2, ZNF44, CHST15, ACADVL, TAGLN, SELENOP, CFD, ADAP2, PDGFRL, ZNF107, PCGF1, GOLGA8H, ZNF516,
IL11RA, ACSL1, PIK3R3, SHTN1, IFI6, PLAAT3, ELP1, NOTCH2NLA, ABHD3, F13A1, SSR3, GREB1, GDF15, ATP6V1D, KLK1, C3AR1, RAB25, COXFA4L2, NIT1, SHC1, RGS16, RNASE1, NCF2, EDN3, AREG,
AEBP1, EDEM1, LAMP2, ASS1, G0S2, ZNF43, MFAP2, HYOU1, TLR2, HSPA4L, ITGAM, CX3CR1, HOXC6, SLC31A2, BGN, THBS2, CRIP1, ITGB2, TTC39A, VCAN, CD99, ASPN, BEX4, COMP, PTGER3,
HIC2, MDK, INHBB, ZNF217, STMN2, KRT8, GREM1, RGCC, SLC25A14, RCAN2, NEU1, ALCAM, ARMCX3, RPL10, TREM1, MAP1A, MTRR, CD248, DLD, GCH1, SMC1A, NPTX2, UCP2, FAM50A, ARID1A,
IL1B, CFH, CHSY1, CASP10, RTN1, GNG10, SLC46A3, LSM5, RAB31, TRIB3, VWA1, ADCY1, PRDX2, CALR, RNF11, SPON1, CD55, ISLR, MAOA, MAB21L2, DMXL2, SLC7A11, MXRA8, GRB14, FDPS,
FCGBP, CST1, EVI2A, S100A9, PUF60, ETS2, IRF9, RTN2, AMPD3, DLK1, INHBA, USP3, EPHB2, IRF7, HOXD1, CD14, LEF1, SCRG1, WFDC2, SORL1, EGLN3, PAPPA2, MX1, C5AR1, RUBCNL,
MMP11, TPPP3, PTP4A3, PLXDC1, RUFY2, MXRA5, RCAN1, COL18A1, OLFML2B, THBS4, ITGA5, THY1, WSB1, TGFBI, CISH, ADA, RUNX1, CSTA
